# resveratrol DB02709 human GSE32357 sample 3499

Organism: Homo sapiens
Source: Enrichr library Drug Perturbations from GEO
Set type: genes differentially expressed after treatment with a drug or compound
Resource: http://www.ncbi.nlm.nih.gov/geo/

Up-regulated or higher (240):
MIR134, SNORD74, IFITM3, HLA-DRB4, LOC645195, THSD4, CFAP119, SLC7A8, RHO, IRAK1BP1, CYB5R5, SNORD102, DLEU2L, SPDYE7P, SELENOV, SNORA71C, COL4A3, LRRC2-AS1, NIPAL1, MFAP2, LOC284379, FZD10, BANP, OR13C2, B3GALT1,
PTGER1, IGFL4, MIR30D, ANKRD20A19P, SNORD116-18, FUNDC1, NSF, NOB1, FST, TMEM171, SNORA30, ZP3, ATXN7L2, ADAM21, HIPK4, KRTAP15-1, HNRNPA3P1, IL32, GDF2, TSPAN10, TMEM71, ZSCAN5A, LINC01356, TMEM45A, TCL6,
ZDBF2, TRMT10A, LINC00314, RUNDC3A, GNG11, LOC100130916, COMMD5, IFITM10, IRF5, CHCHD5, LOC100507191, SNORA74A, ZSCAN30, ATP2B3, LOC100130815, HTR1B, MUSK, ZNF771, ZNF674, MYLK4, ZNF233, AHSP, NMD3, SACK1C, RNU5A-1,
GPR6, GAS2L3, MIR29C, ANXA3, GAGE1, GDPD3, SLC16A13, FLJ16171, ZNF443, ZNF280C, SHOX2, MLXIPL, CSNK1A1P1, FLJ25715, OSBPL6, PITX3, SNORA1, KRT81, CYGB, CFAP61, TUBB1, ADAMTS12, PRG4, KCNJ3, SEMA4G,
LGR5, GRAP, HEY2, THOC1, SCARNA1, OTOA, LOC283693, SPMAP2, MIR9-1HG, KRTAP5-5, KIAA1656, PVALB, LRTM2, CRSP8P, FMO3, IGLL1, TNFSF14, OR4N4, PTTG2, TTLL10, PP13004, LCE2B, OR5M10, PRIM1, SLC22A1,
LILRA2, ROMO1, SCG5, RASA4, MIR32, NEK10, CA14, CD79A, ARHGAP44, APOC1, MIR181B2, MBP, LCA5L, CRYBB2, GABBR1, SLC38A3, MAFIP, ANP32A-IT1, MYH1, IGFN1, FLJ31715, DGCR11, E2F1, MIR187, DEFB115,
IRX3, SCARNA4, ROBO3, MIR95, RRP7BP, RTL8A, FAM53A, SNORD116-25, DND1, OR9Q1, ZNF594, MUC3B, SNORA23, GJA8, SNORD82, LOC100287290, PTX4, SNORD25, CCNJL, MIR192, KRTAP10-9, SLC35B3, LUM, ACTN3, SNORA10,
MIRLET7C, EXTL1, LINC00943, MIR99A, NUDT9P1, DRC7, ING2, PMS2P1, MAGEL2, CA13, PRDM16-DT, CYP4Z2P, MIR125B1, MYH3, SNORD57, TRIM61, DNAL1, MYH8, SNORA41, CLTC-IT1, INS-IGF2, LOC389834, MYH15, ZNF805, SNORD116-6,
STEAP1B, TLR6, AKAP19, SNORD116-28, PAGE2B, RAB40AL, MND1, FNDC1, LOC283588, LOC400968, CALCB, HMX2, ZNF385D, RPS6KA5, SNORA36A, CNFN, VTRNA1-1, THBS4, CACNB3, NRM, C6orf136, SLC25A34, GATM, GLIPR1L2, ASB15,
TNFRSF10A, LRRC63, CHST15, SLC16A3, EDDM3B, ANKRD1, DNAAF1, ERVFC1-1, FOXF2, IGHA2, LINC01089, TPSD1, RBPJ, KRTAP4-1, OR2T10

Down-regulated or lower (360):
ABCD2, ACOT4, ACOT7, ACTG2, ACTN1, ACVR2B, ADA2, ADAMTS1, ADCY10P1, ADCY5, ADGRL3, ADIPOQ, ADIRF, ADRA1A, ALCAM, ANKRD2, ANKRD20A9P, AOAH, APBB1IP, APH1B, APTX, ARHGAP36, ARHGEF3, ARMCX6, ARRDC4,
ASS1, ATF3, AVIL, AZIN1, BATF2, BCL11B, BUB1, C16orf46, C4orf50, CAPG, CAPN12, CARD16, CASP3, CCDC88C, CCL21, CCN1, CCND2, CCR1, CCR7, CD2, CD3E, CD3G, CD4, CD44, CD48,
CD52, CD53, CD69, CD8A, CD96, CDKN1A, CDR1, CDYL2, CES1, CFAP144P1, CFP, CHAC1, CHMP6, CHST11, CIDEC, CLEC12A, CLIC2, CLU, CNN1, CNN2, CORO1A, CP, CST4, CTSS, CYBB,
CYP1B1, CYSLTR1, CYTH4, CYTIP, DCSTAMP, DEFA3, DEFB119, DGKA, DHCR24, DNAJA4, DOCK11, DTX2, EDC3, EDIL3, EEF1AKMT1, EGLN3, EIF5A2, ELOVL1, ELOVL5, ENAH, EPS8L2, ETS2, F2RL3, FABP4, FADS1,
FAM218A, FAM43B, FAM86FP, FCAMR, FCGR2A, FCMR, FCN1, FGF11, FGL2, FGR, FLJ36840, FLJ37035, FLJ44874, FLNA, FMNL1, FNIP2, FOS, FSAF1, G2E3, GABRB2, GALNT4, GAPT, GATA3, GBP2, GFRA2,
GIMAP1, GIMAP2, GLIPR2, GNA15, GNLY, GPR141, GUCA1B, GVINP1, H2BC14, H4C2, HACD4, HLA-DMB, HMGCS2, HP, HPF1, HPR, HSP90AA6P, HSPA7, HTATSF1P2, HTR3D, IER2, IFI30, IFNAR2, IGBP1P1, IKZF3,
IL10RA, IL18, IL31RA, IL7R, IQGAP2, IRAK4, IRF8, ISX, ITGAL, ITGB2, ITK, JAZF1, JUNB, KIAA1958, KLHL11, KLHL40, KRT8, KRTAP9-1, LACC1, LAPTM5, LCE2C, LCP1, LEF1, LGALS2, LGI1,
LHFPL7, LILRA3, LINC00537, LIPA, LIPE, LMNB1, LOC100129476, LOC644172, LPAL2, LRFN5, LST1, LYAR, LYZ, MAGIX, MAP3K7CL, MAP7D3, MC1R, MEGF8, MGST1, MIER2, MIR412, MMRN1, MOB2, MPEG1, MYH11,
MYH9, MYO1F, MYOM3, NADSYN1, NANS, NCALD, NCF2, NCF4, NCKAP1L, NFKBIZ, NPAS2, NXT2, OGFR, OR52K3P, OR6F1, OSTM1, OSTN, OTUD1, OTUD6A, P2RX5, P2RY6, PALLD, PANX1, PCDHA6, PCDHA8,
PDE3B, PERP, PGD, PIK3AP1, PILRA, PIP4K2A, PLAC8, PLEKHA3, PLEKHM1, PLIN1, POP1, POSTN, PPARG, PPIEL, PRAMEF12, PRF1, PRKAR2B, PRKCD, PRR5L, PSMB9, PTGFRN, PTPRC, PTPRCAP, PTPRJ, PYGL,
RAB17, RASAL3, RASSF2, RASSF5, RBP4, RCC1L, RHOF, RIOX2, RIPOR2, RNMT, RNU105C, RNU5E-1, RP2, RPL23AP53, RSPO3, S100A12, S100A7, S100A8, S100B, SAV1, SCARA5, SCARNA9L, SCD, SERPINA3, SERPINA5,
SERPINB8, SESN2, SHF, SIGLEC6, SIGLEC9, SIRPB1, SLAMF6, SLAMF7, SLC11A1, SLC22A3, SLC22A31, SLC30A4, SLC37A1, SLIT3, SLITRK4, SMC5, SNAI3, SNHG28, SNORA24, SNORA62, SNORD105, SNORD115-25, SNORD13P1, SNORD24, SNORD30,
SNORD78, SNX10, SPATA41, SPATA9, SPCS3, SRBD1, SREK1IP1, SRPX2, ST6GAL1, STAT5A, SUPT20HL2, SUSD6, SYNE3, SYNPO2, TAF1A, TAGLN, TASOR, TC2N, TENM1, TIAM2, TIMP1, TMEM186, TMEM187, TMEM229B, TMIGD2,
TNC, TNFAIP2, TNFRSF12A, TNFSF13B, TRAF3IP3, TRAT1, TRIM56, TSKU, TSPYL4, TSTD1, TTYH2, TWNK, TWSG1, TXNDC12, TXNDC17, UBXN2B, UPP1, VCAM1, VMAC, WDR5B, WIPF3, XAGE-4, XIRP1, ZC3H12B, ZFP69B,
ZNF114, ZNF154, ZNF304, ZNF439, ZNF441, ZNF487, ZNF490, ZNF503-AS2, ZNF845, ZNF850

Study: GSE32357
